Benproperine (phosphate)_SK-MEL-2
Homo sapiens, Harmonizome dataset Tahoe Therapeutics Tahoe 100M Perturbation Atlas

Benproperine (phosphate) perturbation in SK-MEL-2 cell line (Tahoe Therapeutics)

Set type: drug perturbation
Association: gene-drug perturbation associations by differential expression of gene following drug perturbation
Measurement: gene expression by RNA-seq

Increased expression (100):
LSAMP HSP90AB1 HSPA5 AKAP12 GBE1 NAMPT SERPINE2 SOD2 ZFAND3 LAMP2 FNDC3B MSI2 CXCL8 SPAG9 CSDE1 ERO1A GARS1 PPFIA1 UBE2E2 MARCHF1 ANKRD11 CTNNA1 FMN1 RTN4 USP3
KAZN CANX ZNF292 RBM39 CLIP4 ATP13A3 GOLGA4 HNRNPU HSP90B1 LINGO2 RB1CC1 SQSTM1 CDC73 TXNRD1 CLINT1 PTPN12 TRIM33 CHD1 ZFAND6 SFTPA2 RBPJ NGLY1 PTTG1IP JMJD1C NPM1
SMG1 EPS8 LDHA ITPR1 LRRFIP2 RAB7A SLC39A11 MATR3 UBE2H ABI1 RPS6KC1 COPA ATP2C1 IL1RAPL1 PEX5L PPP2R2A TFRC PSMD14 AKT3 TFG BIRC6 TRIP12 PJA2 ADAM17 GNAI3
TRIQK YWHAZ USP9X IARS1 PTMA FMNL2 SENP5 CAMTA1 TNPO1 INSIG2 PCNX1 NCKAP1 SERINC1 STRN3 ELL2 PTPRM RHOA OGT DHX15 QKI MMAB RAD21 SLC25A36 MAP4 PMEL

Decreased expression (100):
- MT2A (metallothionein 2A)
- NLGN1 (neuroligin 1)
- GAPDH (glyceraldehyde-3-phosphate dehydrogenase)
- TMSB10 (thymosin beta 10)
- ZBTB20 (zinc finger and BTB domain containing 20)
- PRELID2 (PRELI domain containing 2)
- NDRG1 (N-myc downstream regulated 1)
- PITPNC1 (phosphatidylinositol transfer protein cytoplasmic 1)
- FRMD4A (FERM domain containing 4A)
- LEF1 (lymphoid enhancer binding factor 1)
- PFKFB4 (6-phosphofructo-2-kinase/fructose-2,6-biphosphatase 4)
- FTL (ferritin light chain)
- POTEF (POTE ankyrin domain family member F)
- MT1X (metallothionein 1X)
- BPTF (bromodomain PHD finger transcription factor)
- ANGPTL4 (angiopoietin like 4)
- CCND1 (cyclin D1)
- PDE4D (phosphodiesterase 4D)
- FLNB (filamin B)
- ACTN4 (actinin alpha 4)
- VIM (vimentin)
- AGAP1 (ArfGAP with GTPase domain, ankyrin repeat and PH domain 1)
- TEAD1 (TEA domain transcription factor 1)
- EEF2 (eukaryotic translation elongation factor 2)
- RNF213 (ring finger protein 213)
- RAD51B (RAD51 paralog B)
- TENM1 (teneurin transmembrane protein 1)
- PLAT (plasminogen activator, tissue type)
- EFNA5 (ephrin A5)
- CHD6 (chromodomain helicase DNA binding protein 6)
- CYB5R3 (cytochrome b5 reductase 3)
- ASAP1 (ArfGAP with SH3 domain, ankyrin repeat and PH domain 1)
- SMAD3 (SMAD family member 3)
- NAV2 (neuron navigator 2)
- RPS6 (ribosomal protein S6)
- CHST11 (carbohydrate sulfotransferase 11)
- RPLP1 (ribosomal protein lateral stalk subunit P1)
- LAMB1 (laminin subunit beta 1)
- CENPF (centromere protein F)
- ASAP2 (ArfGAP with SH3 domain, ankyrin repeat and PH domain 2)
- KIAA1549L (KIAA1549 like)
- ST6GAL1 (ST6 beta-galactoside alpha-2,6-sialyltransferase 1)
- NUCKS1 (nuclear casein kinase and cyclin dependent kinase substrate 1)
- FLNA (filamin A)
- TMEM51 (transmembrane protein 51)
- WWTR1 (WW domain containing transcription regulator 1)
- BICD1 (BICD cargo adaptor 1)
- HDAC4 (histone deacetylase 4)
- ASPH (aspartate beta-hydroxylase)
- TGFA (transforming growth factor alpha)
- EIF2AK2 (eukaryotic translation initiation factor 2 alpha kinase 2)
- RPL28 (ribosomal protein L28)
- ATP2B4 (ATPase plasma membrane Ca2+ transporting 4)
- ACTN1 (actinin alpha 1)
- ENO1 (enolase 1)
- TUBB4B (tubulin beta 4B class IVb)
- TOB2 (transducer of ERBB2, 2)
- EIF4G3 (eukaryotic translation initiation factor 4 gamma 3)
- AGO2 (argonaute RISC catalytic component 2)
- SDCCAG8 (SHH signaling and ciliogenesis regulator SDCCAG8)
- SEPTIN9 (septin 9)
- EYA1 (EYA transcriptional coactivator and phosphatase 1)
- DOCK5 (dedicator of cytokinesis 5)
- HMGA1 (high mobility group AT-hook 1)
- DLG1 (discs large MAGUK scaffold protein 1)
- TP63 (tumor protein p63)
- PHC2 (polyhomeotic homolog 2)
- FGGY (FGGY carbohydrate kinase domain containing)
- CSMD3 (CUB and Sushi multiple domains 3)
- EPB41L2 (erythrocyte membrane protein band 4.1 like 2)
- MEIS2 (Meis homeobox 2)
- GNAI2 (G protein subunit alpha i2)
- PHLDA1 (pleckstrin homology like domain family A member 1)
- RPS19 (ribosomal protein S19)
- ARPC1B (actin related protein 2/3 complex subunit 1B)
- RPS21 (ribosomal protein S21)
- LPP (LIM domain containing preferred translocation partner in lipoma)
- SMURF2 (SMAD specific E3 ubiquitin protein ligase 2)
- NPC1 (NPC intracellular cholesterol transporter 1)
- CELF2 (CUGBP Elav-like family member 2)
- HIVEP3 (HIVEP zinc finger 3)
- SUMF1 (sulfatase modifying factor 1)
- TBC1D22A (TBC1 domain family member 22A)
- SOX10 (SRY-box transcription factor 10)
- RPL27A (ribosomal protein L27a)
- ACTG1 (actin gamma 1)
- FAM78B (family with sequence similarity 78 member B)
- ZMIZ1 (zinc finger MIZ-type containing 1)
- LGALS1 (galectin 1)
- GRID2 (glutamate ionotropic receptor delta type subunit 2)
- RPS23 (ribosomal protein S23)
- EXOC4 (exocyst complex component 4)
- EP400 (E1A binding protein p400)
- SHC4 (SHC adaptor protein 4)
- SSH1 (slingshot protein phosphatase 1)
- SH3PXD2B (SH3 and PX domains 2B)
- FRYL (FRY like transcription coactivator)
- RABGAP1L (RAB GTPase activating protein 1 like)
- PDE10A (phosphodiesterase 10A)
- ARB2A (ARB2 cotranscriptional regulator A)
